Organism: Homo sapiens
Source: Harmonizome dataset LINCS L1000 CMAP CRISPR Knockout Consensus Signatures
Set type: gene perturbation
Association: gene-gene associations by differential expression of gene A following perturbation of gene B
Measurement: gene expression by L1000 assay

Increased expression (250):
TSPAN8, FOLR1, BHLHE41, CYP4B1, SPINT2, ARHGEF3, CEMIP, MSLN, CALB1, SCGB2A1, PTGER4, SLC7A11, CCN2, ALCAM, EGR2, TXLNA, BEX3, EMX2, SPRED2, SULT1C2, MX1, BIK, NEDD9, TNFAIP3, ADO,
AMDHD2, LAMB3, SOBP, TOX, CLIC5, OXTR, NT5E, MUC16, RGS13, HIVEP2, QPCT, RGCC, SP100, KRT19, LGALS3BP, DKK1, KCNJ16, CHGB, IFIT1, LAMP3, PAPSS2, LAMA2, HOMER1, UCHL1, DIPK1A,
IKBKE, TM4SF1, CASP7, LRRN3, HSPA1A, JUNB, ATF3, ASNS, PLCB1, ITM2A, IFI35, FOSL2, GRAMD2B, AUTS2, PEG3, ACTA2, IFI27, ZMAT3, PODXL, ISG15, PCOLCE2, ZBED2, SEMA3C, GCH1, HBEGF,
LTBP2, AMIGO2, PALLD, DNAJB2, CTSZ, PFKP, SLC7A1, IRF9, ITGBL1, SYNJ2, SIK1, RHOF, DUSP2, SMCO4, MAFF, TARS1, IFIT3, PCSK1N, WT1, GATA6, ADGRE5, CD9, TESC, ANO1, SNAP25,
PDGFRA, WNT5A, BTG3, TSPYL5, NFKB2, EGR1, RUNX1, STAT1, EPCAM, USP18, TNIP1, TIMM9, GALNT6, GALNT3, CEBPA, ISG20, FBN1, P4HA2, INHBA, FILIP1L, MDK, NR4A2, MOXD1, TNNC1, RBKS,
IGF2BP3, TUFT1, RFTN1, HSPH1, PRSS21, IFIH1, PLAU, FBLN5, ATP6V0E1, ADAM12, VEGFC, ISLR, ATXN1, GOLPH3, IL1R2, ALDH3B1, LAMC2, DHRS2, DACH1, RPS6KA2, WWC1, KRT7, ABLIM1, LRRC32, ST3GAL5,
MYB, AKAP12, BMP2, SAMD9, TRIM38, PRKCA, NT5C2, NCOA3, IL1R1, ZKSCAN1, FUT8, MAGEA1, SCGB1D2, PNMA1, OPTN, LHFPL2, FRMD4B, MFAP5, MECOM, MAB21L1, CAST, LOC105375355, IRF1, ABHD4, NTM,
CDH6, CDK2AP2, MORC4, CALCOCO2, TM9SF2, ODC1, HERC6, HPGD, TPM4, FABP6, OAS1, STC2, PAM, IRS1, TRIB3, AKAP8L, JAK1, LYPD1, MYRF, BTK, HOXB7, SLC12A1, DCLRE1C, ERBB4, CH25H,
IL15, RRAGD, BEX4, GUCY2C, DNAJB1, BCAT1, TNFAIP8, NFATC1, SRPX2, SOX17, PFKL, PLA2G4A, MSMB, MED6, LAMA3, SNAPC1, ARMCX2, GSN, GSDME, MXI1, TWF2, MMP19, SYNPO, GSTM3, CARMIL1,
SLC25A46, UBE3B, SOX9, COL14A1, OAS2, NPHS2, ASS1, RALBP1, LOX, MVP, SGCB, ENC1, CEBPG, MRPS16, EGFL6, COG7, NBR1, GOLGB1, IFI44, RGS10, SULF1, OGN, MMP10, PDE10A, GPC3

Decreased expression (250):
S100A8, S100A9, CXCL14, CD36, PRDX2, CDC20, DNAJA3, TNC, SLC5A6, PLK1, APOD, FASN, SNX10, SELENOP, IMPA2, NUDT9, OLFM4, KRT6B, MT1E, BMP4, KRT6A, AZGP1, CROCCP2, SERPINF1, PTPRZ1,
ERBB3, NAMPT, SRRM1, NPY1R, PCK1, LIN28A, PRKAR2B, SFN, JCHAIN, ARPP19, LTF, ADH1C, TSPAN13, PPT1, ABCA8, COPS7A, S100A7, GLUL, MGP, AKR1B10, CEACAM6, F3, S100B, SH3BGRL, KCND3,
PROM1, LEFTY1, CAV1, FGF13, RAPSN, PLBD1, GRB14, ST6GAL1, KAZN, CXCL12, RNASE1, OPHN1, RNPS1, CNPY3, KRT1, LST1, EFHD2, RNASE2, GPM6B, TDO2, OPN3, CD320, CDO1, CASP1, SPRR1B,
CP, C6, MYBL1, CHRDL1, CNN3, BPHL, DNMT3B, EREG, CYP1A2, SCD5, ALDH2, IPO13, CYP2A6, TFR2, NPY, HMGN5, HNRNPH1, ZBTB20, PON1, COL6A2, LMO3, TOX3, GPC1, PRC1, ACAT1,
PLAAT4, KRT10, FCGR2B, DCXR, DHDDS, HSD17B6, TUBB2A, ITGA7, FKBP11, CDCA4, NANOG, ADD2, DMXL2, CHI3L1, HK1, TCF7L1, SORBS1, HMGB3, LDOC1, CYP39A1, ZBTB18, AKR7A2, OTUB1, L1TD1, FAM234B,
LSM5, MAFB, NID1, LYZ, RXRA, UGT2B15, CDC25B, KLRB1, AKR1B1, CFHR4, AQP9, CYP2C8, H1-2, FAM13A, CHPT1, PRKCB, PLOD2, SERPINA3, NETO2, SKIC2, IGFBP5, ATP1A2, DDX39A, DCLK1, EMP3,
SLC38A4, MBL2, MCOLN1, CD14, ST3GAL6, TMEM158, ARHGAP32, SPCS3, TMEM176B, GJA1, CCL19, C4BPA, KCNS3, CSTA, NPRL2, RPA3, PYGL, STEAP3, PAM16, PTPRD, C9, REG3A, RSRP1, CFD, PON2,
TPSAB1, PYCARD, SLC6A8, DHFR, STOM, AKR7A3, TRMT112, PLP1, PKD1P1, KRT2, YWHAE, GSE1, MAZ, ANGPTL3, FCN1, AKR1C1, SFRP1, CCP110, EI24, DEGS1, KLHDC3, CYP26A1, PLCB3, CNIH4, HMGB2,
MOK, KIF22, IGFBP1, NRGN, ARSL, NLGN4X, NRG1, SC5D, SPARCL1, QKI, PPP1R1A, NPM3, RTN4, BCHE, CSAD, PCLAF, MARCO, RAD23B, POU5F1B, TSPAN7, HPX, DHX15, ORM1, HAUS2, USP32P2,
SHMT1, APLP2, CSNK1G2, ACSM3, F9, TMT1A, SERPINB9, TBC1D9, H2AZ2, PPM1B, SERPINA4, SALL1, TCERG1, ARL6IP1, GNG10, FUS, PGD, BAALC, SERPIND1, CYP3A4, RARRES2, SERPINB4, AMD1, SNRPG, SERPINA7

Gene set: BLZF1
basic leucine zipper nuclear factor 1.  (NCBI Entrez Gene Database, 8548)
Link: https://ncbi.nlm.nih.gov/gene/8548
